Organism: Homo sapiens
Source: Enrichr library RNAseq Automatic GEO Signatures Human
Set type: genes differentially expressed between conditions of a GEO RNA-seq study

Up-regulated or higher (250):
ABLIM3, AC027612.6, ACOT7, ACTA2, ADAMTSL1, ADGRL1, AGAP3, AJUBA, ANKRD13B, ANKRD35, ANTXR1, AP1S1, APBB1, ARHGEF25, ARMC5, ASAP3, AVEN, B4GALT2, BAIAP2, BCAR1, BEND6, BIN1, BMP1, BOK, C1QTNF3,
C1QTNF5, C1R, CALHM2, CAMK2N1, CASKIN2, CASTOR1, CAV1, CAVIN1, CAVIN3, CCN5, CCND1, CD248, CD276, CDC42EP1, CDC42EP5, CDK18, CEP131, CISD1, CLIP2, CLIP3, CMKLR1, COL16A1, COL5A1, COL6A1, COL6A2,
CPTP, CRIP2, CYP27A1, DAPK3, DBN1, DIPK2B, DIRAS1, DLG4, DLGAP4, DOK4, DPYSL3, ECM1, EFEMP2, EHD2, EHD4, EMILIN1, ENKD1, EVA1A, EVA1B, EXT1, FAM174C, FBXO31, FDX2, FDXR, FKBP9,
FNDC4, GIPC1, GIT1, GJA1, GNA11, GNG12, GPR153, GSTT1, GTPBP6, HABP4, HAPLN3, HDAC11, HMGN2P15, HOMER3, HOXB7, HOXC4, HRAS, ID1, ID3, IFT43, IGFBP6, INAFM1, ISOC2, ITGA1, ITGA5,
JOSD2, KCTD17, KIFC3, LDLRAD2, LGALS1, LMCD1, LMNA, LMOD1, LRRC17, MAGED4B, MALL, MAP1A, MAP3K6, MAP4, MAPK11, MAPK12, MARVELD1, METRN, METRNL, MFAP2, MICALL2, MLLT1, MMP11, MMP14, MMP19,
MMP2, MMP28, MON1A, MPG, MTA1, MTMR9LP, MVB12A, MYG1, MYL6B, MYL9, MYO1C, N4BP3, NAT14, NBL1, NECAB3, NECTIN2, NFATC1, NFATC4, NFIB, NLGN2, NPDC1, NQO1, NR2F6, NSMF, NT5C3B,
NT5DC2, NTHL1, NUAK1, NUDT14, NXN, OLFML2B, PALD1, PALMD, PARVA, PCBP4, PCGF2, PCOLCE, PDE4A, PDZD11, PEA15, PHETA1, PHLDA2, PHLDB2, PIP5K1C, PKIG, PKN3, PLEKHF1, PLXDC1, PLXNB2, POSTN,
PPFIA3, PRRT1, PRRX1, PRRX2, PTDSS2, PXDC1, RAB15, RAB7B, RAPGEF3, RHBDD3, RHOC, RHOJ, RIMS4, RIN1, ROM1, RP9P, RRAS, RTL8C, RUSC1, S100A16, S100A3, SEMA6C, SERF1B, SERPINH1, SH3GL1,
SHF, SIX2, SLC25A23, SLC26A10P, SLC35E4, SNAI2, SNCG, SNX21, SORBS3, SPHK1, SPON2, SPR, SSBP4, SULF1, SYDE1, TARBP2, TBKBP1, TCEA2, TCEAL4, TDRD3, TDRP, TEAD4, TGFB1I1, TGFBI, THY1,
TM4SF1, TMEM184B, TMEM255B, TMEM256-PLSCR3, TPM2, TPPP3, TRAF4, TRIM47, TRIP10, TRIP6, TSPAN4, TUBB3, UBTD1, UNC13B, VGLL4, VWA1, WDR18, WFS1, WWTR1, YIF1A, ZBTB46, ZBTB47, ZNF205, ZNF358, ZNF703

Down-regulated or lower (250):
IGLL1, CHIT1, SLCO4C1, ZBP1, BPI, STXBP2, HMBS, IGKJ1, MYL4, CEACAM1, DHRS13, KLF1, SLC2A1, VSTM1, IGHV4-61, IGKV3-20, TCL1A, IGLV1-44, RBM38, OSBP2, PRAM1, CSF3R, PRG2, KEL, CEACAM3,
IGKV1-6, DENND1C, ITGA2B, IGLV7-46, SEMA4A, PRG3, CEACAM6, CRISP3, FCHO1, PLAC8, IGKV1-12, PAX5, TRGC2, LTB4R, IGLV3-25, RAB3D, MLC1, CTSG, TMC8, DEFA3, ACAP1, DNAH10, PRKCB, ADD2, SPTA1,
IGLV9-49, SLC4A1, LST1, TFR2, NCF4, TBC1D10C, TFRC, CD19, HBD, CDKN2D, MPO, CFP, GRAP2, ARHGAP30, S100P, MYB, WAS, MCEMP1, CLC, CD24, LTF, PRRT4, CEBPE, IGLV4-69, AZU1,
ABCA13, IGKV4-1, ANK1, GYPE, EPX, FPR1, CORO1A, IGKJ5, TIMD4, IGKV1-27, IGHG1, NEK2, NKG7, CTSE, DEF6, DMTN, ADGRE3, LCN2, DEFA4, NFE2, PPBP, IGHA1, CD177, BIN2, LRG1,
ELANE, C19orf38, HBM, RFESD, HBB, GYPB, HSH2D, IGKV1-16, XK, GJB6, KCNH2, SPNS3, CD244, MS4A3, HBQ1, ITGAM, PI3, IGHV3-74, DNTT, FECH, BTNL8, FCN1, RHAG, CLEC12A, S1PR4,
CLEC1B, CTSW, P2RX1, IGKV3-11, RAB44, DOK3, ALAS2, IGHV3-66, TNFSF14, NCF1B, PGLYRP1, SLFN13, FAM30C, SRGN, TRIM10, SPTB, CR1L, IGHV4-39, PTPN7, TSPO2, FOLR3, IGKV2-24, PRTN3, S100A8, CAMP,
HEMGN, RHCE, IGKV1D-39, IGKV2-30, PIM1, GCA, JAML, RNASE2, IGLV2-18, SLC22A16, SIRPB1, FAM178B, CH17-224D4.1, RGL4, YPEL4, SIGLEC5, ARMH1, FUT7, TESC, SERPINB10, ARHGAP9, PTK2B, FPR2, IFIT1B, MMP25,
HBG2, ANXA3, IGHV4-34, TSPAN32, S100A12, NUP210, IGKV1-5, SNCA, APOBR, IGLV3-19, ICAM3, LILRA5, MYO1F, DEFA8P, GAD1, VPREB1, ALOX5AP, ITGAL, MYO1G, FGR, SPN, ABCB10, ABCA7, VNN2, NCF1,
RAB37, LY6G6F, LILRA2, CA1, GFI1B, TENT5C, GATA1, CEACAM8, IGKV6-21, E2F2, CEACAM4, IGLV3-1, ACSM3, DEFA1, SMIM24, SERPINB1, RASGRP4, MFSD2B, IGKV3-15, IGHM, IL16, CST7, EPB42, TLCD4, PADI4,
GYPA, S100A9, ACSL6, HK3, OLIG1, ANKLE1, C16orf54, TNFRSF10C, IGLC2, AHSP, LYZ, BST1, MNDA, TMCC2, IGKC, ADGRG3, SLC18A2, RNASE3, CEACAM21, IGKV1-9, FGD3, PROK2, IGKV1-33, NFAM1, CD5L

Gene list: Lumbar Intervertebral Disc Herniation GSE146904 1
Study: GSE146904
